Organism: Homo sapiens
Source: BioGRID ORCS
Library: TKO (Toronto Knockout) v1 (CRISPRn, knockout, Cas9)
Format: Pool, negative selection
Genes scored: 16934
Analysis: Delta Z scores
Hit criterion: Score.1 (Z-score) >= 2.0
Study: MacLeod G (2019), PMID 30995489

Hits (157):
- HROB: Z-score 5.57
- FANCA (FA complementation group A): Z-score 5.42
- PIAS1: Z-score 5.4
- ZC3H7A: Z-score 5.3
- FAAP24 (FA core complex associated protein 24): Z-score 4.91
- ATAD5: Z-score 4.66
- LIG1: Z-score 4.11
- MCM9: Z-score 3.96
- CRKL: Z-score 3.94
- ZFAT: Z-score 3.71
- MNT: Z-score 3.44
- GAB1 (GRB2 associated binding protein 1): Z-score 3.4
- RICTOR: Z-score 3.35
- MCM8: Z-score 3.29
- IQCC (IQ motif containing C): Z-score 3.27
- FBXO11: Z-score 3.21
- FAM20A: Z-score 3.19
- POLB: Z-score 3.13
- MLST8: Z-score 3.12
- RAD54L: Z-score 3.12
- DRC4: Z-score 3.08
- PSMC3IP: Z-score 3.08
- FANCD2: Z-score 3.02
- IL2RB: Z-score 2.96
- RAD18: Z-score 2.94
- ABHD8 (abhydrolase domain containing 8): Z-score 2.83
- PDS5B (PDS5 cohesin associated factor B): Z-score 2.83
- CDK10 (cyclin dependent kinase 10): Z-score 2.83
- C16orf96: Z-score 2.81
- TRIM62: Z-score 2.77
- FXYD1: Z-score 2.71
- ST3GAL6: Z-score 2.7
- MTHFSD: Z-score 2.69
- KATNB1: Z-score 2.69
- DCLRE1A: Z-score 2.69
- SPN: Z-score 2.66
- FUS: Z-score 2.66
- SIN3A: Z-score 2.65
- PKMYT1 (protein kinase, membrane associated tyrosine/threonine 1): Z-score 2.63
- FANCE: Z-score 2.62
- WDR24: Z-score 2.6
- FOXJ2: Z-score 2.59
- NOL3: Z-score 2.58
- USP34: Z-score 2.58
- SS18: Z-score 2.58
- INO80: Z-score 2.57
- CAPG: Z-score 2.56
- RC3H1: Z-score 2.55
- EXO1: Z-score 2.55
- SIX4: Z-score 2.54
- ATG101: Z-score 2.54
- MBD6: Z-score 2.54
- ADIG: Z-score 2.53
- ALG5: Z-score 2.52
- ADGRG3: Z-score 2.5
- C6orf136: Z-score 2.5
- CABIN1: Z-score 2.48
- ESCO1: Z-score 2.48
- TAF11: Z-score 2.46
- SENP2: Z-score 2.44
- CCNDBP1: Z-score 2.44
- IFNGR2: Z-score 2.44
- SMARCD2: Z-score 2.42
- MBNL1: Z-score 2.42
- CNTROB: Z-score 2.41
- RPUSD2: Z-score 2.38
- IGDCC4: Z-score 2.37
- PPP1R8: Z-score 2.37
- CSNK2B: Z-score 2.37
- PPARG: Z-score 2.35
- ARID1A: Z-score 2.35
- RAD51B: Z-score 2.35
- OTUD7B (OTU deubiquitinase 7B): Z-score 2.34
- NUP153 (nucleoporin 153): Z-score 2.33
- FANCC: Z-score 2.33
- CEBPD: Z-score 2.33
- IL17F: Z-score 2.33
- HEATR3: Z-score 2.32
- APH1B: Z-score 2.31
- CRHBP: Z-score 2.31
- COL9A2: Z-score 2.31
- HECTD3: Z-score 2.31
- FTCD: Z-score 2.29
- POLD1: Z-score 2.29
- TRIM2: Z-score 2.28
- TRH: Z-score 2.27
- KLF2 (KLF transcription factor 2): Z-score 2.27
- BMP1: Z-score 2.27
- POLD3: Z-score 2.26
- MDC1: Z-score 2.26
- RAB17: Z-score 2.25
- MND1: Z-score 2.23
- USP3: Z-score 2.23
- MVP: Z-score 2.23
- FANCB (FA complementation group B): Z-score 2.21
- KIF24: Z-score 2.2
- MORC3: Z-score 2.19
- SLX4IP: Z-score 2.19
- COL6A2: Z-score 2.18
- SND1: Z-score 2.18
- ZFP91: Z-score 2.17
- TRAF3IP3: Z-score 2.17
- FTO: Z-score 2.17
- CCDC9B: Z-score 2.17
- SYN3: Z-score 2.17
- ZNF546: Z-score 2.17
- OSCAR (osteoclast associated Ig-like receptor): Z-score 2.17
- ATRN: Z-score 2.16
- SWSAP1 (SWIM-type zinc finger 7 associated protein 1): Z-score 2.16
- UACA: Z-score 2.15
- TTC14: Z-score 2.15
- LRMDA: Z-score 2.15
- POLH: Z-score 2.15
- LCA5L: Z-score 2.13
- DBX1: Z-score 2.13
- PDP2: Z-score 2.13
- KDM3B (lysine demethylase 3B): Z-score 2.13
- C1orf52: Z-score 2.12
- SCAF11: Z-score 2.12
- CCM2L: Z-score 2.12
- YTHDF2: Z-score 2.12
- TARS3: Z-score 2.11
- PMM2: Z-score 2.1
- ZNF185: Z-score 2.1
- TOM1: Z-score 2.09
- SRSF11: Z-score 2.08
- LRRC28: Z-score 2.08
- VSTM2B: Z-score 2.08
- INSIG1: Z-score 2.08
- RNASEH2A: Z-score 2.08
- EGFR: Z-score 2.07
- TAF10: Z-score 2.07
- UBR3: Z-score 2.06
- DIPK2B (divergent protein kinase domain 2B): Z-score 2.06
- TXNDC17: Z-score 2.06
- CYP26C1: Z-score 2.06
- JMJD7: Z-score 2.05
- RBM22: Z-score 2.04
- AMBRA1: Z-score 2.04
- ARFGEF2: Z-score 2.04
- PSPC1: Z-score 2.04
- GNA13: Z-score 2.04
- PTPDC1: Z-score 2.04
- CASP6: Z-score 2.02
- SERPINB10: Z-score 2.02
- PUSL1: Z-score 2.02
- GBP2: Z-score 2.02
- GPR142: Z-score 2.02
- DNAJA2: Z-score 2.02
- ARL15: Z-score 2.01
- KIFC1: Z-score 2.01
- ZNF579: Z-score 2
- NKX2-6: Z-score 2
- LAYN (layilin): Z-score 2
- ASXL3: Z-score 2
- APBA2: Z-score 2
- NCOA6: Z-score 2

Screen: Increased drug sensitivity in G361NS-Cas9, Temozolomide 20 LD (%Lethal Dose)
Phenotypic readout: cell proliferation|the authors compared Bayes Factor scores from TKOv1 infected glioblastoma cells screened in the presence and absence of sub-lethal doses of TMZ to determine genes that sensitize cells to the drug
Cells: G361NS-Cas9 (Glioblastoma Cell Line)
Setup: Drug Exposure, 14 Doublings, Temozolomide 20 LD (%Lethal Dose)
Phenotype: response to chemicals
